# CPC008 HEPG2 6H-ncgc00185090-03-10.0

Organism: Homo sapiens
Source: Enrichr library LINCS L1000 Chem Pert
Set type: genes differentially expressed after treatment with a drug or compound
Resource: https://clue.io/

Up-regulated or higher (118):
ACSBG1 ADA ADAMTS7 ADCK2 ALDH7A1 ANKRD26 ANXA2P1 ANXA2P2 APOE ARFGAP1 ARG2 ARHGAP19 ARHGAP22 ARHGAP33 ARHGAP35 ASGR1 ATG3 ATN1 ATP2A3 ATP6V1F ATP7A ATP8B2 ATRX AZGP1 B4GALT1
BCL6 BECN1 BNIP3 BTBD7 C5AR1 C6orf62 CA4 CALCRL CAPN9 CASP6 CAT CCR3 CD40 CDK16 CDKN2D CEP104 CEP135 CHGA CLASP2 CLEC7A CLTB COCH COL18A1 COL2A1 CRADD
CTC1 CYP2A7 CYP2C18 DAP DDIT4 DDX19A DDX27 DKFZP434A062 DNAH3 DRD1 EIF5A ELP4 EVL FBXO24 FN1 FOSL2 FOXC2 FRS2 GABRA6 GJB3 GNL3L GOLGA1 GTF2E2 GUCY1B1 GUCY1B2
GZMH H2AZ2 HBB HDAC6 HSPG2 IL16 IPO13 ISOC1 KCNMA1 KDM4A LDLR LIG3 MAB21L1 MAT2A MOG MRM2 NCOA3 NR1H2 NXT1 OGDH P2RY13 PCM1 PHGDH POU3F2 PPP2R3C
PPP2R5A PSMD9 PTGDS RAB3GAP2 RAD50 SKIC2 SLC17A7 TAF1A TAX1BP1 TFPI TGFB2 TGM2 THRA TMEM97 TUBB6 ZNF287 ZNF329 ZNF821

Down-regulated or lower (83):
- DYNC1LI2 (dynein cytoplasmic 1 light intermediate chain 2)
- CHL1 (cell adhesion molecule L1 like)
- SMNDC1 (survival motor neuron domain containing 1)
- L1CAM (L1 cell adhesion molecule)
- PGRMC1 (progesterone receptor membrane component 1)
- CDK9 (cyclin dependent kinase 9)
- ANP32A (acidic nuclear phosphoprotein 32 family member A)
- GRAMD1C (GRAM domain containing 1C)
- WNT7A (Wnt family member 7A)
- SOX11 (SRY-box transcription factor 11)
- DCAF6 (DDB1 and CUL4 associated factor 6)
- CPE (carboxypeptidase E)
- PSMC4 (proteasome 26S subunit, ATPase 4)
- CBLL1 (Cbl proto-oncogene like 1)
- AZGP1P1 (AZGP1 pseudogene 1)
- GCLC (glutamate-cysteine ligase catalytic subunit)
- RFX1 (regulatory factor X1)
- KIF14 (kinesin family member 14)
- IFFO1 (intermediate filament family orphan 1)
- AAGAB (alpha and gamma adaptin binding protein)
- KIAA0753 (KIAA0753)
- BTF3P11 (basic transcription factor 3 pseudogene 11)
- GLO1 (glyoxalase I)
- CORO1A (coronin 1A)
- PKLR (pyruvate kinase L/R)
- ATP6V1D (ATPase H+ transporting V1 subunit D)
- TCERG1 (transcription elongation regulator 1)
- RPA1 (replication protein A1)
- SLITRK2 (SLIT and NTRK like family member 2)
- DPF2 (double PHD fingers 2)
- PLXDC1 (plexin domain containing 1)
- KCNA6 (potassium voltage-gated channel subfamily A member 6)
- PLXNA1 (plexin A1)
- CPA4 (carboxypeptidase A4)
- URI1 (URI1 prefoldin like chaperone)
- RPL18 (ribosomal protein L18)
- CHRNA5 (cholinergic receptor nicotinic alpha 5 subunit)
- ERLIN1 (ER lipid raft associated 1)
- DYRK2 (dual specificity tyrosine phosphorylation regulated kinase 2)
- DBH (dopamine beta-hydroxylase)
- APEH (acylaminoacyl-peptide hydrolase)
- AASDHPPT (aminoadipate-semialdehyde dehydrogenase-phosphopantetheinyl transferase)
- ARHGAP25 (Rho GTPase activating protein 25)
- CDK1 (cyclin dependent kinase 1)
- AP3D1 (adaptor related protein complex 3 subunit delta 1)
- SIKE1 (suppressor of IKBKE 1)
- ABCF2 (ATP binding cassette subfamily F member 2)
- HDGFL3 (HDGF like 3)
- ICAM3 (intercellular adhesion molecule 3)
- NALF2 (NALCN channel auxiliary factor 2)
- IL4R (interleukin 4 receptor)
- UBE3C (ubiquitin protein ligase E3C)
- HINT1 (histidine triad nucleotide binding protein 1)
- BBS10 (Bardet-Biedl syndrome 10)
- KSR1 (kinase suppressor of ras 1)
- EDA2R (ectodysplasin A2 receptor)
- CRYZ (crystallin zeta)
- NPEPL1 (aminopeptidase like 1)
- HERC6 (HECT and RLD domain containing E3 ubiquitin protein ligase family member 6)
- IL6ST (interleukin 6 cytokine family signal transducer)
- GNPDA1 (glucosamine-6-phosphate deaminase 1)
- EBF2 (EBF transcription factor 2)
- RFPL2 (ret finger protein like 2)
- ANKRD12 (ankyrin repeat domain 12)
- PLA2G15 (phospholipase A2 group XV)
- KRTAP9-9 (keratin associated protein 9-9)
- SLC22A1 (solute carrier family 22 member 1)
- PDE4DIP (phosphodiesterase 4D interacting protein)
- NUSAP1 (nucleolar and spindle associated protein 1)
- WNT6 (Wnt family member 6)
- CUL9 (cullin 9)
- WSB2 (WD repeat and SOCS box containing 2)
- RGS5 (regulator of G protein signaling 5)
- ASRGL1 (asparaginase and isoaspartyl peptidase 1)
- REEP4 (receptor accessory protein 4)
- IGF2R (insulin like growth factor 2 receptor)
- BACE1 (beta-secretase 1)
- APOOL (apolipoprotein O like)
- CDHR1 (cadherin related family member 1)
- CYP1A1 (cytochrome P450 family 1 subfamily A member 1)
- STAT5B (signal transducer and activator of transcription 5B)
- CDC40 (cell division cycle 40)
- ACACA (acetyl-CoA carboxylase alpha)
